# SYK KNOCKDOWN HUMAN GSE54065 SAMPLE 1959

Organism: Homo sapiens
Source: KEA3, kinase perturbations GEO library
Content: genes that change after a single kinase is perturbed (GEO study)

Genes (303):
ACTB, ACTG1, ADGRA2, ADSL, AGPAT5, ALDH18A1, ANAPC1, ANKRD27, ANP32A, ANP32E, APEX1, APMAP, ARHGEF10, ARL8B, ARPC2, ATIC, ATP5F1A, ATP5PF, AZU1, B4GALT5, BEX1, BMI1, BOLA2, BUB1B, C1QBP,
CACYBP, CALM2, CCL5, CCT5, CDK4, CDKN3, CEBPA, CENPU, CFAP298, CIB1, CKAP2, CKS1B, CKS2, CNOT7, CSNK2A3, CST7, CTNNAL1, CTSG, CUTC, DARS1, DCTPP1, DDX39A, DEK, DHCR24, DKC1,
DLD, DNAAF5, DTL, DUT, DYNLT3, EAF2, EIF4A3, EIF4EBP1, ELANE, ENOPH1, ERGIC2, ERH, F8A1, FANCI, FBL, FDFT1, FDPS, GFI1, GGCT, GINS1, GLO1, GLRX5, GLUD1, GNB1, GNG5,
GNL3, GOLGA8EP, GPI, GSTP1, GTF3A, H2AZ1, H2AZ2, H3-3A, H3P6, H4C3, HADHB, HAT1, HDGF, HEBP2, HINT1, HLTF, HMGB1, HMGB2, HMGN2, HNRNPA0, HNRNPA1P50, HNRNPA2B1, HNRNPAB, HNRNPR, HPRT1,
HSP90AA1, HSP90B1, HSPA9, HSPD1, IARS1, IARS2, IDH2, IER2, IFITM2, IFITM3, IFRD2, IMPA2, IRF8, ITGA6, KARS1, KPNA2, KPNA3, LAMP5, LAPTM5, LAT2, LBR, LDHB, LOC643287, LOC643576, LOC728900,
LOC730107, LSM3, LSM6, LSM7, LYL1, LYPLA1, MAD1L1, MBNL1, MCM2, MCM3, MCM6, MCM7, MEIS3, MIF, MLEC, MRPL18, MRPL3, MRPL57, MS4A3, MTDH, MTHFD1, MXI1, MYC, NAA15, NDUFA13,
NDUFB11, NDUFC2, NDUFS5, NDUFV1, NHP2, NIPSNAP1, NIT2, NME1, NOL11, NOLC1, NPM1, NUCB2, NUCKS1, NUCLEOLIN, NUSAP1, NXF3, OAT, ODC1, P4HB, PARK7, PCCB, PCLAF, PCNA, PDHA1, PDIA6,
PEBP1, PEF1, PFN1, PHB2, PHF10, PITPNB, PLAC8, PNRC2, POLE3, PPIA, PPIH, PRC1, PRDX6, PRICKLE4, PRMT1, PRPF40A, PRPS1, PRTN3, PSMA6, PSMD14, PTDSS1, PTGES3, PTMA, PTMAP8, PTTG1,
PUS7, RACGAP1, RAD21, RBBP4, RBBP7, REXO2, RNASE3, RNASEH2A, RNASET2, RPA1, RPA2, RPA3, RPL12, RPL13, RPL23A, RPL3, RPL30, RPL39, RPL4, RPL9, RPLP0, RPN1, RPN2, RPS18, RPS19,
RPS2, RPS23, RPS27A, RPS3AP5, RRM2, RUVBL2, SACM1L, SAE1, SATB1, SCCPDH, SEC13, SERBP1, SERPINE2, SET, SETP4, SHLD2, SLBP, SLC7A5, SMARCC1, SMC1A, SMC3, SMC4, SNRPD2, SNRPE, SNRPF,
SOD1, SPCS2, SRGN, SRM, SRP72, SRSF2, SSR4, SSRP1, STARD7, STK26, SUPT16H, SYK, TAGLN2, TASL, TECR, TFDP1, THOC2, TIMM8B, TIPRL, TMED3, TMEM106C, TMEM147, TMEM97, TMSB4X, TNFAIP8,
TOMM20, TOMM7, TOP2A, TPR, TPX2, TRMT5, TRMT61B, TUBA1B, TUBA1C, TUBB, TUBB4B, TUFM, TYMS, U2AF1, UBB, UQCRFS1, USP1, USP14, VAMP8, VRK1, YARS1, YWHAB, YWHAQ, ZC3H15, ZC3H4,
ZFP36L2, ZNF706, ZWINT
